Organism: Homo sapiens
Source: Enrichr library LINCS L1000 Chem Pert Consensus Sigs
Set type: genes differentially expressed after treatment with a drug or compound
Resource: https://maayanlab.cloud/sigcom-lincs/#/Download

Up-regulated or higher (244):
PLD3, GPATCH8, SKP2, TM7SF2, TMSB15A, TNC, PEA15, CAP2, PEG3, BZW2, REG3A, BMI1, MCM2, ANP32A, ITGB2, NREP, TSPAN4, GLO1, NETO2, RXRA, PSMD3, VPS72, FCER1G, TMEM14A, TMEM158,
ADCY9, EIF4G1, UFC1, CCL5, MKNK1, MAN2A1, C1QA, P4HB, NR4A2, GPX3, NR2F1, MAMLD1, SRC, TARP, PLPP3, PDSS1, FXYD6, CAPN1, TNIK, TRIM16, GPR88, EPN2, DNAJC9, PLIN2, SRP72,
FMO3, EREG, CHD7, PRMT1, CTSZ, AZU1, LGALS1, CD8A, ABCG2, PPP3CB, GDPD5, SLC5A6, TTN, MICAL1, CD83, TIMP3, PMP22, TUBB, DDOST, NES, TBX3, RTN2, STK26, DCX, MDFIC,
DCUN1D4, APEX1, APOBEC3B, MCM10, DENND4B, MPPED2, ALDH1A2, CD36, TGFB1, ID3, MARCKSL1, MTMR11, CCL4, CKM, RANBP1, ABHD17A, BASP1, UTP20, MCM5, ADAM9, HSPA8, CP, EFNB2, CXCL10, IRF8,
TLK2, ZNF91, PDE4B, AZGP1, OLFML2A, GZMB, PRKCA, MEX3D, PPP1R14B, TGFB1I1, RAP2C, KCTD5, HDHD5, PLK2, CD14, NACC2, CDK2AP1, FSTL1, DLG5, CAPG, SOX11, MPDZ, HOMER3, NPY, ZEB1,
SLC2A5, RBFOX2, TARBP1, FOXN3, CSF1R, EIF2S3, CKB, PHLDA1, HSD11B1, AMOTL2, PBX1, TTC3, COCH, PNKP, IFITM2, CA2, RNH1, OBSL1, MARCKS, MEIS2, GAS1, SLC39A6, ATP2A2, KRT10, TNNT1,
SLC27A3, MYOT, MYL1, IGFBP2, SLC25A6, YME1L1, SVIL, COTL1, CNN3, CAMK1, CORO1A, NPR3, SCARB2, ACTA1, CALML5, EHMT2, RARRES1, LMNB1, IL10RA, CHST15, PRC1, RING1, ALDH3A2, NR1H2, ALOX5AP,
MB, KIF1B, CAPZB, GPX1, CRABP2, DACH1, KANK1, ACACA, TGM2, FEN1, IFITM3, TRMT5, CEP55, PALMD, BID, PLCB3, CXCL11, HACD1, CAPN2, MAPRE1, MEIS1, TRIP6, RPS5, CD9, ACTC1,
UBE2E1, RHOBTB3, S100P, HMGN1, MS4A6A, USP48, ABL1, PLXNB2, RGCC, PIEZO1, SRSF1, RIN2, MSRB2, RTL8C, RAB5C, S100A10, GPM6A, F3, SERPING1, BHMT2, IFRD2, PGAM1, SLC1A3, ATP2C1, EFHD1,
MELK, CDC20, GSTA4, MS4A4A, JCAD, CARD10, IRS2, SERPINB2, PKM, CDK19, ATP8B4, DONSON, CENPE, VASP, TPM4, KIF20A, NR2F6, FADS2, EIF5A

Down-regulated or lower (244):
ACP5, ACSM3, ACVR1, ADD3, AKR1C3, ANK3, AQP1, ARFGEF1, ASNS, ASPN, ATG3, ATP1B3, ATP6V0B, ATP6V1C1, ATP6V1D, BCL10, BHLHE41, BRD8, C4BPA, CCDC47, CD74, CDH1, CDK4, CDKN1A, CEACAM5,
CEACAM7, CFH, CHAC1, CKS2, CLIC2, CLTB, CNDP2, CNOT4, COL11A1, COL14A1, COQ10B, COX5B, CPT1A, CRYM, CRYZ, CSRP1, CTH, CTSE, CXCL14, CXCL2, CXCL5, CXCL8, CYCS, CYFIP2, CYP27B1,
CYP4B1, CYTIP, DDIT3, DDIT4, DEFB1, DHRS7, DHRS7B, DNAJB1, DNAJC12, DPT, DYRK3, E2F2, EFHC1, EIF1AY, EPCAM, EPHA3, F2RL1, FAM111A, FBLN5, FDFT1, FGFR1, FGFR2, FRZB, GAREM1, GCA,
GCH1, GDF15, GJB1, GPM6B, GPR143, GPX2, GSPT2, GUCY1A1, GULP1, HABP2, HEY1, HK2, HMOX1, HOXC6, HSD17B11, HSD17B12, HSD17B2, HSPA6, HSPD1, HSPH1, IFIH1, IGF1, IGHMBP2, IGLL1, IL1R1,
IL1R2, IMPA1, IPO13, IRF4, ISG20, ITIH5, ITM2A, ITM2C, JAG1, JCHAIN, KCMF1, KCNJ15, KIAA0040, KRT14, KRT5, LAMC2, LCMT1, LCN2, LEFTY1, LGALS4, LIMS1, LRRC17, LRRFIP1, LY75, MAGEA1,
MAGEA12, MAGEA3, MAGEA6, MAN1A1, MAP9, MECOM, MFAP4, MICB, MME, MMP7, MNS1, MOXD1, MT1F, MT1G, MT1H, MT1HL1, MTHFD2, MUC13, MUC5AC, MXRA5, MYH10, NDE1, NEDD9, NME5, NNMT,
NOLC1, NPY1R, NTRK2, NUP93, OGN, OSBPL3, PABPC3, PCDH9, PDCD4, PDE1A, PDGFRL, PELI1, PIP4K2C, PIR, PLXNC1, POLR2I, PPCS, PRAME, PRDX4, PROM1, PRPS2, PTCH1, PTGER4, QPCT, RAP1GAP2,
RDH11, RELB, RETREG1, RMND5A, RNF187, RPA3, RPS4Y1, RRAGC, SARAF, SAT1, SCNN1A, SCNN1B, SCUBE2, SEPHS2, SERINC5, SERPINA1, SERPINA5, SFRP4, SKAP2, SLC20A1, SLC30A1, SLC39A14, SLC39A8, SLC7A8, SLPI,
SOD3, SORL1, SPAG1, SPAST, SPINK1, SPINK5, SPINT1, SRPX, SSPN, STC2, STEAP1, STX7, SYBU, SYT1, TERF1, TFF3, TFPI, THBS2, TM4SF4, TMEM70, TMT1A, TMX4, TNFAIP6, TNFRSF21, TNIP1,
TOB1, TRIB1, TRIM2, TSC22D3, TSNAX, TSPAN31, TSPAN8, TSPYL5, TXNDC9, USP22, VPS4B, VTCN1, VWA8, WIPI1, ZBTB16, ZC2HC1A, ZFP36L2, ZMYND8, ZNF165

Gene list: Iriflophenone
